Silenced gene: DGKQ
Species: Homo sapiens
Database: CM4AI KOLF21J CRISPRi Gene Perturbation Atlas, Harmonizome

Up-regulated genes (219):
ACADS, ACSBG2, ADRA1B, AKR7A3, ANKRD30A, AOC1, APAF1, APOB, APOBEC3A, ASB15, ATP2A1, AVPR1B, B3GNT6, BBS5, BRD4, BRDT, C20orf202, C7, CAPN9, CATSPERZ, CCDC14, CCDC180, CCDC42, CCL15, CCR7,
CD109, CD22, CD53, CD5L, CD6, CDC50A, CDH24, CELA2A, CHRM4, CIMIP6, CITED4, CLCA1, CLEC12A, CLEC2A, CLRN1, CLRN2, CNR1, CNTF, COQ5, CTSS, CXorf66, CYBB, CYS1, DCP1B, DGKE,
DHX40, DOK2, DRD1, DSPP, DUOX2, EBLN1, EFCC1, EPHX2, ERBB4, ERVW-1, F11R, FAM167A, FAM90A1, FITM1, FKBP1C, FOLR1, FSCN2, GADD45B, GALR2, GARIN1A, GATA1, GCSAML, GLYATL1B, GPAT2, GPR75-ASB3,
H3-7, HAL, HAO2, HCRTR1, HNRNPA1L2, HRG, HTR3B, HTR3C, IL36G, IL5, ITGA2, ITGA6, KCNJ15, KCNK15, KCNK9, KIAA1210, KIAA1217, KIF12, KIF17, KLHL33, KLHL41, KNG1, KRT19, LEUTX, LHX3,
LIPT1, LOC114841035, LPAR5, LRRC43, LST1, LY6K, LY86, LYNX1, MAB21L1, MAJIN, MAP3K7CL, MCTS1, MED12, MLLT6, MOBP, MOV10L1, MPIG6B, MPV17L, MS4A3, MTNR1B, MUC16, MUC7, MYOM2, MYPN, NAA11,
NACA2, NEUROG2, NFAM1, NHLRC4, NOP2, NOX1, NUDT7, OOSP3, OPHN1, OR10A6, OR13A1, OR5P3, OR9H1, OSBPL6, OSTN, OTUD6A, PARP3, PARVG, PAX9, PCDHA2, PCDHB1, PCDHGB4, PDIA2, PDK4, PF4V1,
PGM5, PINLYP, PLA2G5, PLCZ1, PLEKHA1, PLGLB2, PLVAP, PMIS2, PNLIPRP2, PON1, POU3F4, PPP4R3C, PRAP1, PRDM12, PRSS41, PSCA, RABL3, RGPD3, RNASEK, RSPO1, RTF1, RTL5, RTP4, RUBCN, SAMD11,
SDS, SERPINB4, SHCBP1L, SHD, SLC25A37, SLC2A5, SLC2A7, SLC36A2, SLC60A1, SLC7A3, SORCS1, SOSTDC1, SPATA31G1, SPATA46, SPEM1, SPMAP1, SSR3, STARD6, STEAP3, STING1, SYCP2, TBPL1, TDRD9, TGM4, TM4SF1,
TMEM275, TMIGD2, TPMT, TPPP2, TPT1, TRHDE, TRPM8, TSHZ1, UBE2H, UPB1, USP8, VCX3A, VSIG8, WFDC6, ZAR1L, ZBP1, ZC3H11D, ZNF208, ZNF277
